Organism: Homo sapiens
Source: Enrichr library RummaGEO DrugPerturbations 2025
Set type: genes differentially expressed after treatment with a drug or compound
Resource: https://rummageo.com/

Up-regulated or higher (311):
PPA1, SRSF1, ACTG1, RPL7A, PLPP4, EEF1B2, PSMA1, RPL17-C18orf32, FTL, SMYD2, UBL5, CD53, IFRD2, RB1CC1, RAB20, INSR, TAF1D, TFIP11, EIF3M, CHRNB1, RPL30, DNTT, HMGN1, MT1G, REPS1,
PSMA3, RPL4, TGFBR3, NUDT19, SLC2A4RG, DECR1, CLEC14A, RRN3, RPL38, TXN2, ITGAE, MANF, AKR1B1, TPST1, MICOS10, ARHGDIB, TOMM6, HSP90AA1, NSMAF, TWF2, EMC7, TMEM256, UXT, TRIM6-TRIM34, PIGW,
CKLF-CMTM1, RPL35, BRIX1, RADX, TRIM49D2, PODXL, MTA1, CCNG1, HSPA1B, RPS17, RPS3A, ATP5MK, NDUFB6, LPAR4, RPL37, B3GNT5, LAMTOR5, PSMB7, RBM20, UCHL1, ELOVL5, MYL12B, FBXO36, RPS23, SNRPF,
COX6A1, ULK3, ARPC1A, ZNF224, SRR, ATP5PO, RUMY3, INTS13, NUP205, RPS13, TMEM181, LRRC8D, SLC16A14, EIF3E, TMEM38A, RPS24, SRP9, MYC, DDB2, HNRNPH3, KCNJ3, SEM1, RPS25, MDK, TYMS,
RPL11, AKAP9, VMAC, DYNLL1, INSIG1, THBS4, SUPT20HL2, DUSP12, RPIA, RPL26L1, RPL31, ATP5PF, POP7, LTA4H, SOD1, RPL23, RSL24D1, RFFL, CHAF1B, TCP1, XPO1, TIFA, CIAO2A, RPL28, HSPE1,
HDHD5, HNRNPA2B1, CAB39, HPS4, RPS18, ZNG1C, CNOT6L, NHERF2, ALKBH5, ENY2, RPL23A, SSB, ATAD3C, CHRM3, TOX4, APEX1, CDC26, ZNF706, HLA-B, F11R, RASA4B, TMSB4X, RPS11, ALDH18A1, TARBP1,
SYVN1, HNRNPA1, APIP, EIF4A2, RAD23A, NDUFB3, TMSB10, NSF, PABPC1, SMIM26, AHSA1, LINC02798, ZNF844, PSMB8, RPL19, RRAS2, INTS8, ATAT1, CD9, ZNF416, REPIN1, SDHB, RPL26, CREG1, UQCC4,
SHMT1, GMPR2, SLC17A9, RPL39, PCNA, MORC3, RPL34, ARRDC3, IZUMO1, KCNMA1, CMTM4, UHRF1, H3-3B, ERH, GJA3, SEC61B, COMT, ERG, CYFIP1, HMGB2, LDHB, BLNK, PEBP1, FGF23, IGFBP7,
LDB2, RPL15, ZFP36L1, ELOC, ZNF117, EFEMP1, RACK1, PDCD5, CHMP5, MDH1, NELFCD, RPLP0, MYL12A, EIF3H, CHCHD2, NOTCH2NLB, CHPT1, VIM, ATP5F1A, RPL5, PCNX3, SLC25A5, H2AZ1, SF3B6, MT1X,
C1QBP, RPL21, RPS15, OR10H1, NDUFC2-KCTD14, EMC6, GOLGA7, CFAP20, EIF4H, SORL1, LSM6, EIF4G2, UQCRH, BOLA2B, NDUFA1, MORF4L2, TMX2, ATP5F1B, PSMA2, NUDT21, EEF1A1, KIZ, KRT10, OST4, NAP1L1,
SARAF, CCN2, COPS5, SLC27A3, HSPA8, LYSMD4, CCNI, HMGN4, SNX25, ERI3, NDUFC1, RACGAP1, TMEM50A, IRS2, TRIM4, SLC3A2, GNG5, RPS12, NOP16, PAICS, PFN1, RPS27, MLLT1, IMPDH2, RBIS,
RNASEK, BTN3A3, PABPN1, LUC7L3, ZDHHC8, PCMTD1, ESD, TUSC1, RPS15A, SLC44A3, RPS10, SLC25A21, SRSF2, YRDC, LMO2, ASB13, CFH, KHDC1, LOXL3, COX6C, TM4SF20, TRIM26, RPL36A, HDAC1, TAF1L,
CBFB, IRF2BPL, SEC61G, ANKRD37, CFAP68, AP3M1, METTL5, DOCK11, CHCHD3, RPL27, RPS2

Down-regulated or lower (122):
- BMP3 (bone morphogenetic protein 3)
- HSD17B13 (hydroxysteroid 17-beta dehydrogenase 13)
- GPR37L1 (G protein-coupled receptor 37 like 1)
- HYOU1 (hypoxia up-regulated 1)
- WBP2NL (WBP2 N-terminal like)
- AGAP4 (ArfGAP with GTPase domain, ankyrin repeat and PH domain 4)
- HSPA5 (heat shock protein family A (Hsp70) member 5)
- CADPS (calcium dependent secretion activator)
- CENPF (centromere protein F)
- RPL41 (ribosomal protein L41)
- SACK1B (scaffolding CK1 anchoring protein B)
- MTDH (metadherin)
- AKIRIN1 (akirin 1)
- PTMA (prothymosin alpha)
- NCR1 (natural cytotoxicity triggering receptor 1)
- MOB3B (MOB kinase activator 3B)
- NBPF20 (NBPF member 20)
- XXYLT1 (xyloside xylosyltransferase 1)
- MKI67 (marker of proliferation Ki-67)
- CAPN12 (calpain 12)
- HMGB1 (high mobility group box 1)
- GCNT2 (glucosaminyl (N-acetyl) transferase 2 (I blood group))
- CFAP107 (cilia and flagella associated protein 107)
- RANGAP1 (Ran GTPase activating protein 1)
- SNX8 (sorting nexin 8)
- RABEP2 (rabaptin, RAB GTPase binding effector protein 2)
- NOP56 (NOP56 ribonucleoprotein)
- TUBB (tubulin beta class I)
- SYT15 (synaptotagmin 15)
- NR5A2 (nuclear receptor subfamily 5 group A member 2)
- FBXL17 (F-box and leucine rich repeat protein 17)
- ADARB2 (adenosine deaminase RNA specific B2 (inactive))
- SPNS1 (SPNS lysolipid transporter 1, lysophospholipid)
- RPS14 (ribosomal protein S14)
- GABRB2 (gamma-aminobutyric acid type A receptor subunit beta2)
- GPR12 (G protein-coupled receptor 12)
- AOC1 (amine oxidase copper containing 1)
- ABCG5 (ATP binding cassette subfamily G member 5)
- SMN1 (survival of motor neuron 1, telomeric)
- PRDM9 (PR/SET domain 9)
- BICDL1 (BICD family like cargo adaptor 1)
- MCF2L2 (MCF.2 cell line derived transforming sequence-like 2)
- KLHL9 (kelch like family member 9)
- LYPD5 (LY6/PLAUR domain containing 5)
- TNPO1 (transportin 1)
- CBX3 (chromobox 3)
- NUCKS1 (nuclear casein kinase and cyclin dependent kinase substrate 1)
- WDR73 (WD repeat domain 73)
- ABCG8 (ATP binding cassette subfamily G member 8)
- SLC38A12 (solute carrier family 38 member 12)
- CBX2 (chromobox 2)
- TOP2A (DNA topoisomerase II alpha)
- BCL7A (BAF chromatin remodeling complex subunit BCL7A)
- KPNA2 (karyopherin subunit alpha 2)
- UBE2S (ubiquitin conjugating enzyme E2 S)
- FSD1 (fibronectin type III and SPRY domain containing 1)
- ASZ1 (ankyrin repeat, SAM and basic leucine zipper domain containing 1)
- MAST3 (microtubule associated serine/threonine kinase 3)
- RPS28 (ribosomal protein S28)
- ARL4C (ARF like GTPase 4C)
- RPL27A (ribosomal protein L27a)
- C4orf36 (chromosome 4 open reading frame 36)
- TUBA1C (tubulin alpha 1c)
- KHSRP (KH-type splicing regulatory protein)
- MAD1L1 (mitotic arrest deficient 1 like 1)
- PIGT (phosphatidylinositol glycan anchor biosynthesis class T)
- STUB1 (STIP1 homology and U-box containing protein 1)
- CDK5RAP2 (CDK5 regulatory subunit associated protein 2)
- FUS (FUS DNA/RNA binding protein)
- FRG2 (FSHD region gene 2)
- MPZ (myelin protein zero)
- DGCR6L (DiGeorge syndrome critical region gene 6 like)
- RANBP1 (RAN binding protein 1)
- KLHL11 (kelch like family member 11)
- PGAM4 (phosphoglycerate mutase family member 4)
- LAMP1 (lysosome associated membrane protein 1)
- NUDT8 (nudix hydrolase 8)
- DYNC1H1 (dynein cytoplasmic 1 heavy chain 1)
- H4C15 (H4 clustered histone 15)
- NKD2 (NKD inhibitor of Wnt signaling pathway 2)
- ATG10 (autophagy related 10)
- NFKB2 (nuclear factor kappa B subunit 2)
- PFDN6 (prefoldin subunit 6)
- C4orf33 (chromosome 4 open reading frame 33)
- OR5A2 (olfactory receptor family 5 subfamily A member 2)
- NDUFA9 (NADH:ubiquinone oxidoreductase subunit A9)
- GSG1L2 (GSG1 like 2)
- SCN2B (sodium voltage-gated channel beta subunit 2)
- ZPBP (zona pellucida binding protein)
- POLR2J2 (RNA polymerase II subunit J2)
- RNF31 (ring finger protein 31)
- CHDH (choline dehydrogenase)
- TMEM266 (transmembrane protein 266)
- H1-2 (H1.2 linker histone, cluster member)
- SOAT2 (sterol O-acyltransferase 2)
- RPS10-NUDT3 (RPS10-NUDT3 readthrough)
- SERF2 (small EDRK-rich factor 2)
- ITGAD (integrin subunit alpha D)
- MARCHF2 (membrane associated ring-CH-type finger 2)
- MIEN1 (migration and invasion enhancer 1)
- PDIA3 (protein disulfide isomerase family A member 3)
- PLEKHO2 (pleckstrin homology domain containing O2)
- SLC30A4 (solute carrier family 30 member 4)
- ARHGAP28 (Rho GTPase activating protein 28)
- FBXW8 (F-box and WD repeat domain containing 8)
- GABRG3 (gamma-aminobutyric acid type A receptor subunit gamma3)
- TIMM44 (translocase of inner mitochondrial membrane 44)
- MAB21L2 (mab-21 like 2)
- ARL13B (ARF like GTPase 13B)
- MYL10 (myosin light chain 10)
- TPX2 (TPX2 microtubule nucleation factor)
- POM121 (POM121 transmembrane nucleoporin)
- RPS27A (ribosomal protein S27a)
- SRRM3 (serine/arginine repetitive matrix 3)
- NDUFB9 (NADH:ubiquinone oxidoreductase subunit B9)
- ELAVL2 (ELAV like RNA binding protein 2)
- BOLA2B (bolA family member 2B)
- GNAL (G protein subunit alpha L)
- CDK19 (cyclin dependent kinase 19)
- FANCD2 (FA complementation group D2)
- COG8 (component of oligomeric golgi complex 8)
- OGFOD2 (2-oxoglutarate and iron dependent oxygenase domain containing 2)

Gene set: GSE135350 3 V 4 DEXAMETHASONE HUMAN
Study: GSE135350
